Gene list: TCF21 HCA-SMC knockdown GSE44461
Species: Homo sapiens
Database: Enrichr library RNA-Seq Disease Gene and Drug Signatures from GEO
Study: GSE44461
Set type: genes differentially expressed between conditions of a GEO RNA-seq study
Resource: http://www.ncbi.nlm.nih.gov/geo/

Up-regulated or higher (498):
TNFRSF10D, ARFGAP1, PRRC1, FOXP1, RBPJ, MT-ND1, PFKFB3, KIAA1191, SYNJ2, CDH13, USP25, NOX4, SYNPO2, DPYSL3, HIVEP1, LRRC17, MXRA5, CRIM1, THBS1, STK38L, GNPTAB, PCSK5, MFGE8, HLTF, ZNF217,
ATP2B4, PDIA3, TAF10, COL7A1, ASPH, ZDHHC9, CD109, CACNA2D1, FIBIN, SH3BP5, DDX41, RORA, BNIP3, CNTN3, LOX, PLPP1, NT5DC2, SMAD5, ERRFI1, FOSL2, SFRP4, SLC2A13, EIF4A2, ATP2A2, CERCAM,
WSB1, SRSF5, GTF2IP4, AKT3, TNS1, RUNX1, NIPA1, RAB11FIP1, TENT5A, LIMA1, FGL2, FBN2, HILPDA, LEPR, BMAL2, NPR3, CHSY1, SMAD2, LDHA, BSG, RAB8B, IBTK, TAF9B, TPP1, IGFBP6,
ISLR, WWC2, ACTA2, SLC44A2, MAN2A1, AP000769, SPARC, STXBP5, C1orf198, CHD3, EDIL3, RAC1, P4HB, GAPDH, MTHFD1L, PPFIA4, UBR3, TNFRSF11B, SP3, DDX3Y, ZC3H6, ZMAT3, PGM3, ACADVL, RTN3,
TMEM59, PTGFR, LEPROT, SERPINE1, HGF, DPY19L1, NUDT3, MYO10, MAPRE1, ACSL4, TMEM47, NUAK1, GRAMD1A, ADIPOR1, FHL2, IFITM3, CDK2AP1, PTP4A2, ANTXR2, HS2ST1, RCAN1, P4HA3, CYBRD1, CBX1, FKBP9,
SERPINH1, SH3BGRL, LRRC37A16P, ZNF770, LIF, AHNAK, MBOAT2, PTGES3, FZD7, FGF7, NID2, DDIT4, VMP1, EGR2, PIM1, FER1L4, MYCT1, SLC38A1, BDNF, ANTXR1, CD55, ANGPTL4, GJA1, SLC38A2, KCTD20,
KLF3, NIBAN1, LAMB2, THBS2, NDFIP2, MT-CO2, SPCS2, LENG8, OGA, PTGS1, C1orf21, SLC9D1, CTHRC1, TGOLN2, RALGAPB, AMOTL2, BMP1, INTS6, SH3BGRL3, FKBP8, IL1R1, CTBS, LPAR4, HLA-B, NUCB2,
KLF10, TPBG, COL12A1, ADGRA2, SH2D4A, VEGFA, ROBO1, CREB3L2, CD200, TFPI2, NR3C1, PLS3, PLIN2, NEK7, MORF4L1, SFRP1, MYOF, COL1A2, MED13L, FKBP10, NPIPA1, CALU, CDC50A, GPRC5A, RIMBP3C,
PTBP3, HACD2, PNRC1, TRAM1, PDLIM5, PLOD1, RARRES2, NRP2, CAMK2D, S100A10, KDELR3, PTGIS, KDELR1, MAGI1, PHF21A, ZC3H11A, MYLK, GNAS, COL1A1, HTRA1, AEBP1, HNRNPA3, GREM1, TXNIP, PDE4D,
SECISBP2L, ARL6IP1, CNN3, ETS1, MEIS1, ARF4, DDAH1, HIPK3, CD99, KLF7, PLK2, ITGA4, VCAM1, HMGB2, CEMIP, ARFGAP3, PTHLH, FAM162A, CD68, ALDH1L2, TCEA1, CALR, MXI1, FXYD5, COL6A3,
CRABP2, MFAP2, STC1, ZBTB4, SEC61A1, PRR14L, PLCL1, PLOD2, CAV1, ALCAM, STK17B, YME1L1, SH3RF1, CCN2, RPL10, GPR176, CAVIN1, ADAMTS2, PGAM1, RNF7, SESN3, ARRDC3, IGF1, LIMCH1, VKORC1,
AXL, ACTR2, TBC1D20, LACC1, BTAF1, YAP1, GLT8D1, OGT, IGF1R, SNTB2, KIF5B, FAM156A, EIF3CL, OSBPL9, HSPA5, CCN1, TMPO, RPS16, TM4SF1, CYB5R3, LOXL2, DDHD2, EFEMP1, DYNLT3, IL6,
SLC16A3, SEC24A, MEST, CAND1, MYH10, ARLN, MTRNR2L11, EML4, PTGS2, COL15A1, BLTP1, FMOD, TIMP1, PDIA4, ABI3BP, SIAH2, MPDZ, AP1G1, VGLL3, ADGRA3, PGK1, CCNI, GPI, RPS6KA6, BACH1,
HSPA13, PTER, IL13RA1, ZNF281, PCOLCE, LTN1, PHACTR2, SULF1, INSR, ARID5B, TIMP3, FBN1, MED13, AMIGO2, CPE, SPOPL, IER3, SEC24D, TMEM181, THY1, FGF23, STYX, RECK, RPL23AP42, CBX5,
CBFB, EHD2, DACT1, KDM5B, PNRC2, RP11-325O24, KLF9, ETFDH, FST, TCAF1, DKK3, GALNT15, NID1, PLEKHA1, PCK2, FHIP2A, PRG4, HSP90B1, SMIM3, PRDX4, PPP3CB, ERO1A, SBF2, CPD, DDX17,
SIPA1L2, MT-CO1, CREB3L1, IGFBP3, PLAGL1, MBNL2, ITGB5, RPN2, LMAN1, NREP, DIPK2A, PHTF2, MGP, EIF4G3, CRKL, ENO1, ZNF395, B4GALT1, MTMR10, ZNF264, RPLP1, GAS1, SPOCK1, PYGL, VLDLR,
GLG1, RNF24, SNTB1, BGN, TPI1, STEAP2, RCN3, NOMO2, RSL24D1, DOCK11, RDX, SIRPA, HERPUD1, ID2, KDELR2, ALKBH5, LIX1L, COL5A2, ZRANB2, PAM, CCL20, EFEMP2, P4HA1, ADAMTS6, TMEM45A,
COL5A1, AK4, NAP1L1, ENO2, C1QTNF1, KRT18, MTURN, SOCS5, NNMT, MTSS1, SYNPO, BNIP3L, GPRC5B, BCL6, GPAM, ELK4, CLSTN1, INHBA, MYL9, SLC12A6, ZBTB38, SBNO1, SEL1L3, P4HA2, SAT1,
MDFIC, POFUT4, ZNF302, LOC102724560, GORASP2, HLA-A, P3H1, SH3GLB1, BLOC1S5-TXNDC5, TEAD1, POGZ, COL4A4, GOSR2, TMED8, AGFG1, STON1, COXFA4L2, NFE2L1, TTC39B, DISC1, TGFBI, SLC2A3, SGK1, TAB3, BHLHE40,
PLTP, RUSC2, PSAT1, LMO4, SMN1, CCDC80, TSC22D1, GPC6, FBLN2, LBH, JADE1, CD9, LMO7, HEG1, SERINC5, ORMDL3, ESYT2, RAB21, TENM2, PTGFRN, NTN4, LAMC2, PTK2

Down-regulated or lower (495):
POLR2B, YES1, TMOD3, DSTN, DPP4, PTX3, DST, RPL34, IFI16, COPB1, AKR1C1, ITGAV, TNFAIP6, PSMD7, MCFD2, NRCAM, ITGB1P1, SFPQ, SLC39A14, RPS27L, SMC6, EEF1D, SAR1A, CFH, PSMD2,
FADS1, SLFN5, IGFBP5, CD46, RPL7, PFDN5, CCT3, DCTN1, GPNMB, TLN1, DYNC1I2, TPM2, CXCL1, VCL, NUCLEOLIN, CALM1, ATP5F1A, RND3, EIF4H, HDGF, ATP8B1, ZNF106, LMNA, RPL10A, STT3B,
PTPN11, MMP2, RBM39, FTL, PRNP, RABEP1, ABCA9, PARK7, CLIC1, POSTN, COX7C, RPL41, B2M, IARS1, EEF1G, COL6A2, CDC37, LNPEP, FSTL1, BCAT1, NBPF19, MIB1, NEDD4, HNRNPDL, PPIA,
YBX1, CCT8, LHFPL2, EMP1, TMX4, LAPTM4A, PPP1CB, AKAP9, ZBTB20, STAT2, ANXA2, ATP5F1E, ZNF354B, ST3GAL1, EEF1A1, SLC3A2, LTBP2, NPM1, EIF3A, SEL1L, HSPA9, CTNND1, KARS1, MTRNR2L1, TRIM22,
STC2, HNRNPH1, IDH1, SRSF11, PCM1, SCARB2, HNRNPA1, EGFR, ITGB1, GNAI3, ATP6V1A, CDK6, CDH11, ACO1, CCDC50, RPL23A, HSP90AA1, LDHB, RANBP2, NIN, LIMS1, UBAP2L, RPS19, CD59, DDB1,
FGF2, KPNB1, CAB39, DCN, ARHGAP18, FLNB, DSEL, GNAI2, SMURF2, RPL4, MATR3, RPS10, LTBP1, TGFBR2, RPL38, MYL12B, MDM2, TCP1, GNG11, NUCKS1, DBN1, IL6ST, SPART, FAP, IFI44L,
NONO, SACS, TNPO1, RCN1, RPL19, CTSC, NCKAP1, MYO1B, PDGFRA, STAT6, CXCL8, NAMPT, SLC7A2, UBB, PDE4DIP, SLC7A11, CCT6A, RPS3A, GDI2, ARHGEF12, LGALS1, EEF2, RPL35, EIF3C, SQSTM1,
GLRX, TBCA, SPTAN1, INSIG1, RPSA, IQGAP1, AMOTL1, XRCC5, ATRX, NARS1, DDX60, MACF1, CAP1, NDUFS5, DDR2, RAB10, XRN2, KTN1, BCLAF1, OAZ1, AKAP12, RPL32, RPL15, DCBLD2, MAP4K4,
TLE4, RPL23, SMARCE1, CXCL3, RBM3, NBPF14, FTH1, RPS4X, MTRNR2L6, DYNC2H1, ASCC3, USP53, UQCRB, TUBA1B, MMP14, CCL11, SUB1, CSNK1A1, EIF4G1, RPL37, TKT, MTRNR2L8, APLP2, TAGLN, FAT1,
MYL12A, ARHGAP21, NACA, UBC, RP11-466H18, MMP3, USP9X, MPZL1, TUBB, LAP3, CCND1, RAB31, RPS3, VEPH1, CTTN, KCTD12, SKIC3, MT-CO3, ACTG1, RSU1, RARS1, RPL11, RPL5, AHNAK2, IL1B,
RRBP1, DPYSL2, UCHL1, LUM, SVIL, SRP14, CLMP, RPL31, SNX2, RESF1, TMSB4X, TFPI, CAPZA1, APP, SOD1, RPS17, ABCA8, H3-3B, CREG1, DSE, SSR3, RPL26, VIM, AKR1C3, ACTR3,
IGF2R, GOLGA4, AC010970, TPM1, BICC1, EEA1, PSMA4, CXCL6, C3, ANKRD13A, OPTN, RPL24, FBXO32, RPS6, IPO7, ERAP2, LGR4, WTAP, ACTB, HSPA4, S100A6, GHITM, LAMC1, DNAJA1, CFLAR,
VCAN, RPL3, SCP2, RPL27, CORO1C, ADH5, MAN1A1, C1S, MME, CAPN2, MMP1, GASK1B, WDR74, RALA, NME2, COL3A1, LAMA4, FLNA, PTMA, CLTA, SCD, RPS12, NT5E, HDLBP, MVP,
FNDC3B, ZNF638, ATP5PD, RPL13A, COL8A1, NUPR1, NRSN1, RPL30, RPL13AP5, PSMD1, ADAM9, BAZ1B, RPL37A, HNRNPU, SERINC3, ITGA11, EIF4B, ADGRL4, PGD, SET, ANXA1, BROX, PSAP, MSN, SMS,
ATM, GLIPR1, LPAR1, CAST, CFL1, SLC12A2, PRPF40A, CALM2, COPB2, FRMD6, NABP1, MT-ND4, CD164, PARP14, TMEM165, AKR1B1, TUBA1A, SETD7, FUT8, PAPPA, ATP1A1, VPS13C, ATP13A3, PKM, COX6C,
RACK1, RPS15A, EIF3G, EDEM3, HNRNPK, AKAP11, VPS41, RPS18, DNAJB4, C11orf58, EEF1B2, RPS24, EIF3E, PRKAA1, ERBIN, STAT1, RAN, RPS7, MAP4K3, SPTBN1, ARHGAP29, PRDX1, IGFBP7, OLA1, TXN,
ARPC5, TXNRD1, ATP2B1, CLDN11, RPS11, RPS23, PRSS23, HADHA, RPL36A, PALM2AKAP2, MYL6, OSBPL8, TPM4, ALDH1A3, HECTD1, PSMA6, HSP90AB1, CLIP1, TPT1, VCP, SERINC1, CTSK, ACTN4, ATP2C1, RPS27A,
RRAS2, TNC, NFIB, EPB41L2, PXDN, EIF4A1, GOLGB1, NQO1, CTSL, EIF2S3, CALD1, CCT5, CALM3, RPL17, AHR, PNPLA8, HMCN1, HSPA8, LAMB1, COL6A1, PLCG2, CLTC, CD44, VAT1, CXCL5,
RPL12, XRCC6, TBL1XR1, LPP, ADD3, ABL2, CDH2, RPL14, CCT7, ANXA6, CD63, RPLP0, USP22, MFAP5, NRP1, HSPH1, RBMS1, RPS20, DYNC1H1, PIK3C2A, SEMA3C, CYCS, PLSCR4, RPL6, UBE2H,
IPO5, SEC22B, DNAJC10, RAD23B, TPM3, PHLDA1, MYH9, COL4A1, SSB, HK1, RHOBTB3, MAP1A, ACSL3, PSMD6, TMSB10, EIF4G2, SOD2, RPL22, MLEC, SLC9A7
